Gene set: CPC006 HA1E 6H-cay10594-20.0
Species: Homo sapiens
Database: Enrichr library LINCS L1000 Chem Pert
Set type: genes differentially expressed after treatment with a drug or compound
Resource: https://clue.io/

Up-regulated or higher (26):
CAPRIN1, WASHC3, NOTCH1, CTF1, ADH5, SMC1A, CREB1, IPO9, DST, ALDH3B1, BIRC2, NR0B2, PGAM1, CACYBP, DTL, GPER1, DSG2, CCDC144A, NR0B1, SNCA, AOX1, GRN, NAXD, PTK2B, GUF1,
ARHGAP12

Down-regulated or lower (14):
- ARID5B (AT-rich interaction domain 5B)
- ARRB2 (arrestin beta 2)
- ATF7IP (activating transcription factor 7 interacting protein)
- CHD7 (chromodomain helicase DNA binding protein 7)
- CLDN7 (claudin 7)
- CTNNA1 (catenin alpha 1)
- CUL4A (cullin 4A)
- DRAM1 (DNA damage regulated autophagy modulator 1)
- ITGB5 (integrin subunit beta 5)
- LPGAT1 (lysophosphatidylglycerol acyltransferase 1)
- NOP14-AS1 (NOP14 antisense RNA 1)
- PTPN1 (protein tyrosine phosphatase non-receptor type 1)
- RGS2 (regulator of G protein signaling 2)
- TSKU (tsukushi, small leucine rich proteoglycan)
